Organism: Homo sapiens
Source: Enrichr library LINCS L1000 Chem Pert
Set type: genes differentially expressed after treatment with a drug or compound
Resource: https://clue.io/

Up-regulated or higher (53):
- ASB4 (ankyrin repeat and SOCS box containing 4)
- ZBTB3 (zinc finger and BTB domain containing 3)
- CALD1 (caldesmon 1)
- HDAC6 (histone deacetylase 6)
- BCAT1 (branched chain amino acid transaminase 1)
- JPT2 (Jupiter microtubule associated homolog 2)
- USP1 (ubiquitin specific peptidase 1)
- AMDHD2 (amidohydrolase domain containing 2)
- PSMD9 (proteasome 26S subunit, non-ATPase 9)
- BBIP1 (BBSome interacting protein 1)
- CCND3 (cyclin D3)
- PLEKHJ1 (pleckstrin homology domain containing J1)
- SATB1 (SATB homeobox 1)
- CDHR1 (cadherin related family member 1)
- PTK2B (protein tyrosine kinase 2 beta)
- BTNL3 (butyrophilin like 3)
- USP14 (ubiquitin specific peptidase 14)
- DRAM1 (DNA damage regulated autophagy modulator 1)
- CTF1 (cardiotrophin 1)
- ABAT (4-aminobutyrate aminotransferase)
- TM9SF3 (transmembrane 9 superfamily member 3)
- EDEM2 (ER degradation enhancing alpha-mannosidase like protein 2)
- GPR107 (G protein-coupled receptor 107)
- AKR1C1 (aldo-keto reductase family 1 member C1)
- RHOA (ras homolog family member A)
- CYP2R1 (cytochrome P450 family 2 subfamily R member 1)
- AMZ2 (archaelysin family metallopeptidase 2)
- AASS (aminoadipate-semialdehyde synthase)
- ARID4B (AT-rich interaction domain 4B)
- SPAG4 (sperm associated antigen 4)
- ABCA1 (ATP binding cassette subfamily A member 1)
- GATA4 (GATA binding protein 4)
- PKP3 (plakophilin 3)
- SYNGR3 (synaptogyrin 3)
- ADAMTS7 (ADAM metallopeptidase with thrombospondin type 1 motif 7)
- ZNF586 (zinc finger protein 586)
- CD74 (CD74 molecule)
- C11orf71 (chromosome 11 open reading frame 71)
- CCDC59 (coiled-coil domain containing 59)
- GTF2E2 (general transcription factor IIE subunit 2)
- CLDN7 (claudin 7)
- PMAIP1 (phorbol-12-myristate-13-acetate-induced protein 1)
- CD40 (CD40 molecule)
- LSR (lipolysis stimulated lipoprotein receptor)
- PRCP (prolylcarboxypeptidase)
- ANKRD12 (ankyrin repeat domain 12)
- GOLGA2 (golgin A2)
- CALU (calumenin)
- PTPRF (protein tyrosine phosphatase receptor type F)
- DOCK9 (dedicator of cytokinesis 9)
- ADH5 (alcohol dehydrogenase 5 (class III), chi polypeptide)
- CASP2 (caspase 2)
- SLC5A6 (solute carrier family 5 member 6)

Down-regulated or lower (42):
BTF3P11, PLXNA1, ITGA8, GNL3L, COPS7B, CLEC1B, SLC29A1, EED, PSG1, CR2, GALR2, SIKE1, RFPL2, GNAI3, ATP2C1, CEP85, SLC22A1, DECR2, HOMER3, RIMS2, NQO2, KAT8, COPB2, CRYZ, CYP2E1,
HRH3, SLC3A2, TDRD3, IGF2R, RPL18, GNAT1, APC2, FBXO9, EPS8L2, ALDH7A1, RNASEH2A, L1CAM, IL6ST, NPR1, ALDOA, RBCK1, GCLC

Set: CPC013 HEPG2 6H-st4066738-10.0
